Organism: Homo sapiens
Source: Harmonizome dataset LINCS L1000 CMAP CRISPR Knockout Consensus Signatures
Set type: gene perturbation
Association: gene-gene associations by differential expression of gene A following perturbation of gene B
Measurement: gene expression by L1000 assay

Increased expression (249):
PAK1, TIMM22, UCP2, HSPA1A, TFF1, KRT14, TNFRSF10B, LGALS4, EGR1, GPR137B, CST1, STC1, GPNMB, SERPINA5, H2BC12, SCGB2A2, KLF6, CCN2, DKK1, HMOX1, ALDH8A1, MVP, SCGB2A1, CXCL8, HSPA2,
KCNJ15, SEMA5A, CDKN1A, PRAME, PLAAT1, SGK1, CXCL14, F2RL1, MET, KCNJ16, IFI27, GNAS, CLTB, CX3CR1, PLAAT3, MUC2, ASS1, DSP, ENPEP, PLK1, PDZK1, NEDD9, EHD3, MAFB, CXADR,
MAGEA3, IFIT1, HSPA6, KLF2, PABPC4, RND3, MFAP3L, AIM2, INSR, AREG, SULT1C2, TCIRG1, SLC38A1, ISG20, ZYX, STK10, PIEZO1, GAPDH, SPINK1, H2BC5, IFI6, ALDOB, FKBP11, TP53I3, LINC00623,
DST, CCN3, H2AC6, EDN3, OGA, EIF6, HMGA1, DEFB1, ANO1, SLC39A14, AMDHD2, BRCA1, PLXNA1, SUPV3L1, NDUFV1, BAG6, MT1X, WARS1, TXLNA, BMP2, TAF10, FAM50A, DMTF1, CRISPLD2, FXR1,
PRTN3, HIP1R, SLC20A1, SERPINA1, OXTR, ODC1, CEACAM1, TRIM22, MIR22HG, ASPN, MBOAT7, SWAP70, PCK1, EDN1, VEGFA, FHL2, MME, INHBE, FOXG1, SNF8, TPP1, PSMA7, CXCL5, ANTXR1, RGCC,
AOC1, SPATA20, AKR1B1, FLOT1, MYC, SLC2A5, SLC12A1, ZNF586, SF3A2, RBM25, PMAIP1, AUP1, BAMBI, PLA1A, GSTP1, PDLIM4, SPINK4, GPRC5B, DIPK1A, PNN, BLNK, GABRA5, GBA1LP, MCM2, CDV3,
MT1G, ANGPT2, DNAJC2, C3orf52, ADD3, CDH2, H1-2, BRD2, HSPH1, ACSL4, AKAP9, CLIC5, ZNF281, SNHG32, NFE2L1, LRRFIP1, PBLD, RAB29, PITX3, HSD11B2, CA12, MAGEA12, ZNF195, COL10A1, KLK10,
MSX1, RRAGC, PFKFB3, TMEM176B, SCGB1D2, CHST7, DAXX, NRN1, SLC7A11, NT5E, GADD45A, HSF1, GOLGA8A, DDX3Y, SF3B2, CCNA2, SLC1A1, IL1RN, MAP1LC3B, USP3, HIGD2A, NADSYN1, SPOCK1, OSBPL3, RNF128,
UPP1, CARD10, ADIRF, POLDIP2, MFAP5, CEL, CEBPB, LIN37, NVL, IVNS1ABP, LSG1, MYO6, AAMDC, GGNBP2, ZBTB18, G6PC1, NINJ1, UCHL1, CASP2, RIPOR2, LRRC15, BBOX1, PLPPR1, ATF3, CSRP2,
PDK4, UGT2B4, PPIF, ODAM, PPBP, OPHN1, INHBA, KLHL24, ATP6V0B, CYP4F3, IL1R2, FNDC3B, MAGEA1, ZMIZ2, ITSN2, FPR1, FAM149A, APOLD1, GRB14, DCBLD2, SLC6A1, MAB21L1, ACAA1, TSC22D2

Decreased expression (249):
SSBP2, DLK1, ITM2A, COG7, NFATC3, MAP7, RHOBTB3, PDLIM3, JPT2, HOPX, FABP5, CRIP2, KANK2, FRZB, IKBKE, GAS1, PBX1, ID4, CDKN2C, RCBTB2, KAZN, COL4A5, DPYSL3, METRN, ELN,
ACAT2, RAD23B, CHI3L2, CARHSP1, CSRP3, TMEM47, CEACAM6, SPINK2, DNAJA3, MFAP4, PEG3, CD3D, LRIG1, GALNT7, MB, SPRY1, PPP1R3C, NPY, AGR2, H1-0, DPYD, ENC1, ATXN1, LGALS1, PLPP3,
NUSAP1, C7, S100P, LEPR, PDIA3, LARS1, SERPINE2, ANGPT1, PSMD10, DES, ADARB1, SRSF1, PRDX2, PKIA, TMEM100, CETN2, PTPN13, C1R, GSTA4, DPYSL2, PPARG, MRTFB, UQCRC2, POLE2, ITGAE,
DCLK1, IL13RA2, KCND3, NPM3, LYZ, PSIP1, PRUNE2, SPTSSA, MACROH2A1, ZNF652, CCP110, SYNGR3, PHACTR2, PPL, HPGD, TGM2, CRLF1, ALDH7A1, SMC1A, COL6A3, ARB2A, TGFBI, SLC1A3, ARPC5, EFEMP1,
SALL2, LITAF, HNRNPA0, TLE4, ARID4A, MCM6, HS2ST1, ABAT, ACTC1, SPIN1, SERPINB3, CEP15, MCUB, CRISP3, SUB1, TMEM165, CYB5A, SCD, CLU, ADO, NR2F1, RAPSN, PTPRN2, CD9, RTN1,
CCNB2, GDE1, DIXDC1, CEACAM5, FXYD1, HMGB2, PDE4D, ELOVL6, AMD1, TRMT2B, FGFR3, NPIPB3, RAB20, MAGT1, EIF4E, SMYD3, FCER1A, SEC23A, BMP4, GUSBP3, TSPAN31, MYBPC1, COL2A1, TXNIP, PCNA,
SLC24A3, TPM4, TNFRSF4, PCLAF, UBE2N, ATP2A2, RHOH, INSIG1, IFITM1, PRKCB, CXCL12, SERPINB4, ALDH3A1, POLE3, IRS2, SKIC8, KRT19, COL1A2, FLNA, LMNB1, ITGA2B, NDN, SOBP, SDC2, SCG5,
MSMO1, LCN2, GPSM2, ACTA1, EYA1, AZI2, MAF, SGMS1, NEFH, COLEC12, ASCL1, ACTG2, MAOA, NANOG, FAM30A, TUBGCP4, NCAPD3, IGLL1, FABP7, NR3C1, WNT5A, PRELP, ADCY9, SIAH2, ITGA8,
ISOC1, NREP, LGR5, ANOS1, MYCN, RNF125, MAD2L1, MEIS1, NIBAN1, ABCD3, PRUNE1, ZFP36L1, PDGFRA, NDUFAB1, COL3A1, MEN1, TNS1, COL21A1, CKS1B, KIF20A, RAB25, BNIP3, CDH3, FN1, TARP,
COPS4, TCEAL1, CD82, NDUFS4, SIDT2, AMPD3, LPAR6, CCDC47, SIRT3, NELL1, DLGAP5, CDS1, UBE2E1, MN1, SFTPA2, DLST, CPE, LMO3, ATP8A1, PEX3, HHEX, PLIN3, FANCL, NR1D2

Set: LGALS3
lectin, galactoside-binding, soluble, 3. This gene encodes a member of the galectin family of carbohydrate binding proteins. Members of this protein family have an affinity for beta-galactosides. The encoded protein is characterized by an N-terminal proline-rich tandem repeat domain and a single C-terminal carbohydrate recognition domain. This protein can self-associate through the N-terminal domain allowing it to bind to multivalent saccharide ligands. This protein localizes to the extracellular matrix, the cytoplasm and the nucleus. This protein plays a role in numerous cellular functions including apoptosis, innate immunity, cell adhesion and T-cell regulation. The protein exhibits antimicrobial activity against bacteria and fungi. Alternate splicing results in multiple transcript variants.[provided by RefSeq, Oct 2014] (NCBI Entrez Gene Database, 3958)
Link: https://ncbi.nlm.nih.gov/gene/3958
